Transcription Factors Encoding Genes Enriched In Pericytes PMID25186741
Homo sapiens, Enrichr library HDSigDB Human 2021

Study: PMID:25186741
Set type: gene signatures collected for Huntington's disease research
Resource: https://www.hdinhd.org/

Genes (10):
HEYL, FOXD1, PRRX2, TBX18, FOXC2, TWIST1, HIC1, FOSL1, TBX15, FOXC1
